Organism: Homo sapiens
Source: Enrichr library LINCS L1000 Chem Pert
Set type: genes differentially expressed after treatment with a drug or compound
Resource: https://clue.io/

Up-regulated or higher (75):
- S100A10 (S100 calcium binding protein A10)
- FGFR3 (fibroblast growth factor receptor 3)
- ARPC1B (actin related protein 2/3 complex subunit 1B)
- IFT57 (intraflagellar transport 57)
- CD81 (CD81 molecule)
- SDF4 (stromal cell derived factor 4)
- BEX3 (brain expressed X-linked 3)
- GAL (galanin and GMAP prepropeptide)
- BACE2 (beta-secretase 2)
- LTA4H (leukotriene A4 hydrolase)
- RBP1 (retinol binding protein 1)
- MT1G (metallothionein 1G)
- MT1F (metallothionein 1F)
- CERS6 (ceramide synthase 6)
- PLS3 (plastin 3)
- CCN1 (cellular communication network factor 1)
- RPS4Y1 (ribosomal protein S4 Y-linked 1)
- EGFL6 (EGF like domain multiple 6)
- VAV3 (vav guanine nucleotide exchange factor 3)
- ENOSF1 (enolase superfamily member 1)
- DNAJC12 (DnaJ heat shock protein family (Hsp40) member C12)
- ADD3 (adducin 3)
- CTSO (cathepsin O)
- NMU (neuromedin U)
- MDFIC (MyoD family inhibitor domain containing)
- CAPN2 (calpain 2)
- ISYNA1 (inositol-3-phosphate synthase 1)
- USP34 (ubiquitin specific peptidase 34)
- SNHG32 (small nucleolar RNA host gene 32)
- WASHC3 (WASH complex subunit 3)
- ATP6V0B (ATPase H+ transporting V0 subunit b)
- CDH11 (cadherin 11)
- UCHL1 (ubiquitin C-terminal hydrolase L1)
- NPTX2 (neuronal pentraxin 2)
- GRHL2 (grainyhead like transcription factor 2)
- SMYD2 (SET and MYND domain containing 2)
- GPNMB (glycoprotein nmb)
- TCEAL9 (transcription elongation factor A like 9)
- PALLD (palladin, cytoskeletal associated protein)
- CYBA (cytochrome b-245 alpha chain)
- CTSL (cathepsin L)
- PRKAR2B (protein kinase cAMP-dependent type II regulatory subunit beta)
- MDK (midkine)
- LAGE3 (L antigen family member 3)
- MT1M (metallothionein 1M)
- CXCL8 (C-X-C motif chemokine ligand 8)
- PFKM (phosphofructokinase, muscle)
- LDHB (lactate dehydrogenase B)
- STC1 (stanniocalcin 1)
- COL11A1 (collagen type XI alpha 1 chain)
- TCF7 (transcription factor 7)
- EIF5A (eukaryotic translation initiation factor 5A)
- ACAT1 (acetyl-CoA acetyltransferase 1)
- CD36 (CD36 molecule (CD36 blood group))
- ABHD11 (abhydrolase domain containing 11)
- FOLR1 (folate receptor alpha)
- GSTA4 (glutathione S-transferase alpha 4)
- COL5A2 (collagen type V alpha 2 chain)
- IGFBP7 (insulin like growth factor binding protein 7)
- GRN (granulin precursor)
- COL10A1 (collagen type X alpha 1 chain)
- C4BPA (complement component 4 binding protein alpha)
- CLIC5 (CLIC family member 5)
- CD99 (CD99 molecule (Xg blood group))
- TMEM14B (transmembrane protein 14B)
- PTP4A2 (protein tyrosine phosphatase 4A2)
- APLP2 (amyloid beta precursor like protein 2)
- TBC1D9B (TBC1 domain family member 9B)
- GSTP1 (glutathione S-transferase pi 1)
- CIRBP (cold inducible RNA binding protein)
- PAWR (pro-apoptotic WT1 regulator)
- GAMT (guanidinoacetate N-methyltransferase)
- PROS1 (protein S)
- GSTO1 (glutathione S-transferase omega 1)
- TMSB15A (thymosin beta 15A)

Down-regulated or lower (104):
- CXCL14 (C-X-C motif chemokine ligand 14)
- TPSB2 (tryptase beta 2)
- CDC42EP4 (CDC42 effector protein 4)
- KRT14 (keratin 14)
- SLC27A2 (solute carrier family 27 member 2)
- LASP1 (LIM and SH3 protein 1)
- AHNAK2 (AHNAK nucleoprotein 2)
- CEACAM1 (CEA cell adhesion molecule 1)
- ABCF3 (ATP binding cassette subfamily F member 3)
- PRPF4 (pre-mRNA splicing tri-snRNP complex factor PRPF4)
- GCLC (glutamate-cysteine ligase catalytic subunit)
- TXLNA (taxilin alpha)
- TIPARP (TCDD inducible poly(ADP-ribose) polymerase)
- CEMIP2 (cell migration inducing hyaluronidase 2)
- TM4SF1 (transmembrane 4 L six family member 1)
- SUV39H1 (SUV39H1 histone lysine methyltransferase)
- SFN (stratifin)
- RNPS1 (RNA binding protein with serine rich domain 1)
- CANT1 (calcium activated nucleotidase 1)
- ITGA6 (integrin subunit alpha 6)
- KRT17 (keratin 17)
- AKR1B10 (aldo-keto reductase family 1 member B10)
- HSD17B2 (hydroxysteroid 17-beta dehydrogenase 2)
- S100P (S100 calcium binding protein P)
- CCNA1 (cyclin A1)
- PIP4K2B (phosphatidylinositol-5-phosphate 4-kinase type 2 beta)
- CEACAM6 (CEA cell adhesion molecule 6)
- TPSAB1 (tryptase alpha/beta 1)
- GJA1 (gap junction protein alpha 1)
- TUBA4A (tubulin alpha 4a)
- RGS2 (regulator of G protein signaling 2)
- NSDHL (NAD(P) dependent 3-beta-hydroxysteroid dehydrogenase NSDHL)
- TOMM70 (translocase of outer mitochondrial membrane 70)
- NET1 (neuroepithelial cell transforming 1)
- PFKFB3 (6-phosphofructo-2-kinase/fructose-2,6-biphosphatase 3)
- NPY1R (neuropeptide Y receptor Y1)
- NOP56 (NOP56 ribonucleoprotein)
- SORBS1 (sorbin and SH3 domain containing 1)
- SPRR1B (small proline rich protein 1B)
- DUSP6 (dual specificity phosphatase 6)
- LTF (lactotransferrin)
- AKR1C2 (aldo-keto reductase family 1 member C2)
- HPGD (15-hydroxyprostaglandin dehydrogenase)
- SERPINB5 (serpin family B member 5)
- CD58 (CD58 molecule)
- VPS28 (VPS28 subunit of ESCRT-I)
- NR1H2 (nuclear receptor subfamily 1 group H member 2)
- NUP62 (nucleoporin 62)
- ATP1B1 (ATPase Na+/K+ transporting subunit beta 1)
- HMGCS1 (3-hydroxy-3-methylglutaryl-CoA synthase 1)
- RELN (reelin)
- KRT6B (keratin 6B)
- TBP (TATA-box binding protein)
- IVNS1ABP (influenza virus NS1A binding protein)
- TIMM9 (translocase of inner mitochondrial membrane 9)
- HSPA6 (heat shock protein family A (Hsp70) member 6)
- ADAM10 (ADAM metallopeptidase domain 10)
- SPINK1 (serine peptidase inhibitor Kazal type 1)
- TGFBR3 (transforming growth factor beta receptor 3)
- OPN3 (opsin 3)
- BASP1 (brain abundant membrane attached signal protein 1)
- S100A2 (S100 calcium binding protein A2)
- KLF5 (KLF transcription factor 5)
- MARCKS (myristoylated alanine rich protein kinase C substrate)
- ARG1 (arginase 1)
- SLC22A3 (solute carrier family 22 member 3)
- ERBB2 (erb-b2 receptor tyrosine kinase 2)
- ARPP19 (cAMP regulated phosphoprotein 19)
- AKR1C1 (aldo-keto reductase family 1 member C1)
- CHD7 (chromodomain helicase DNA binding protein 7)
- JMJD6 (jumonji domain containing 6, arginine demethylase and lysine hydroxylase)
- FCGBP (Fc gamma binding protein)
- SLPI (secretory leukocyte peptidase inhibitor)
- XBP1 (X-box binding protein 1)
- TCN1 (transcobalamin 1)
- IGFBP6 (insulin like growth factor binding protein 6)
- FXYD3 (FXYD domain containing ion transport regulator 3)
- DNAJA1 (DnaJ heat shock protein family (Hsp40) member A1)
- RNF111 (ring finger protein 111)
- GRWD1 (glutamate rich WD repeat containing 1)
- KRT16 (keratin 16)
- PCNA (proliferating cell nuclear antigen)
- NFIB (nuclear factor I B)
- CD24 (CD24 molecule)
- IRS2 (insulin receptor substrate 2)
- MAFF (MAF bZIP transcription factor F)
- FZD7 (frizzled class receptor 7)
- CX3CR1 (C-X3-C motif chemokine receptor 1)
- KRT23 (keratin 23)
- ZFP36L1 (ZFP36 like 1 zinc finger CCCH-type)
- GPX2 (glutathione peroxidase 2)
- FCER1A (Fc epsilon receptor Ia)
- CA12 (carbonic anhydrase 12)
- ITGB4 (integrin subunit beta 4)
- KIZ (kizuna centrosomal protein)
- SAMSN1 (SAM domain, SH3 domain and nuclear localization signals 1)
- CSNK1D (casein kinase 1 delta)
- MYC (MYC proto-oncogene, bHLH transcription factor)
- HSPA8 (heat shock protein family A (Hsp70) member 8)
- TRIM29 (tripartite motif containing 29)
- CCNA2 (cyclin A2)
- COA3 (cytochrome c oxidase assembly factor 3)
- KLK5 (kallikrein related peptidase 5)
- AKR1C3 (aldo-keto reductase family 1 member C3)

Gene list: LJP009 HT29 24H-mitoxantrone-10
